Organism: Mus musculus
Source: Enrichr library Gene Perturbations from GEO
Set type: genes differentially expressed after knockdown, knockout, mutation or overexpression of the named gene
Resource: http://www.ncbi.nlm.nih.gov/geo/

Up-regulated or higher (264):
2700046A07Rik, A030001D16Rik, Acaca, Acadm, Acer2, Acly, Acsl5, Adig, Adipor2, Adrb2, Agl, Agt, Ahcy, Ahcyl1, Aifm2, Aldh6a1, Amy1, Angptl4, Anp32b, Ap3s1, Apoc1, Apoc3, Por, Arl4a, Arrdc3,
Atf5, Atosa, Atp5mc3, AU022238, Aurkaip1, B230114P17Rik, B230217O12Rik, BC034902, BC094435, Bckdha, Bscl2, Btg1, C78339, Ca5b, Cat, Cdkn1a, Cdo1, Cdt1, Cebpb, Cebpd, Cfd, Cidec, Cisd1, Cited2, Clta,
Cnppd1, Cnst, Cop1, Coro1b, Cox7a2l, Cox7c, Creld1, Ctsl, Cyb5a, Dbt, Dctn2, Dctn3, Ddx3x, Depp1, Dhrs3, Dnajb9, Dpep1, Dvl1, E430024C06RIK, Eci1, Eef1b2, Eef2, Eif1, Eif3a, Eif4a2,
Eif5, Elovl3, En2, Erdr1x, Ero1a, Esyt2, Evi2b, Fam13a, Fasn, Fau, Fbxo31, Fitm2, Fkbp5, Fmo1, Foxo1, Fth1, Fxyd1, Gabarapl1, Gdi2, Ghitm, Glud1, Glul, Gm11827, GM20253, Gm2710,
Gm6402, Gmnn, Gpam, Gpd2, Gpr15lg, Gpx3, Grn, Gsn, Gsto1, Gstz1, Gyg1, H6pd, Hacd2, Hadha, Haus3, Herpud1, Higd2a, Hint1, Hipk1, Hipk3, Hk2, Hmgb1, Hmgn2-ps1, Hoxd8, Hspa8,
Id1, Ifi27, Ifngr1, Impdh1, Iscu, Ivns1abp, Kcnk3, Kitl, Klf15, Klf9, LOC100044627, LOC100504120, LOC100504949, Lpin1, Lzts2, Macroh2a1, Map1lc3b, Mc2r, Mcm7, Mgp, Mknk2, Mlxipl, Mpzl2, Mrap, Mxi1,
Mycn, N4bp2l1, Naca, Nampt, Ndufa6, Ndufs2, Ndufs6, Ndufv1, Nfkbia, Npm1, Nrbf2, Nrn1, Orm1, Osbpl11, Paics, Pank3, Pcx, Pdha1, Pdhb, Pgd, Phaf1, Phyhd1, Plekhf1, Plin2, Pnpla2,
Polr2l, Postn, Ppa1, Pparg, Ppp1r3c, Prelid1, Prodh, Psma6, Psmb5, Ptpn11, Tns1, Pygm, Qdpr, Rabac1, Rabggtb, Ranbp9, Rarres1, Retn, Rgs2, Rgs3, Rhob, Rnf125, Rnf222, Rpl13a, Rpl22,
Rpl26, Rpl28, Rpl32, Rpl34, Rpl6, Rpl7, Rplp0, Rplp2, Rps11, Rps23, Rps27a, Rps29, Rps3a1, Rps5, Rrm2, Sbds, Scd3, Sdha, Sfr1, Sfxn1, Spp1, Sik2, Slc25a1, Slc25a19, Slc25a33,
Slc3a2, Snhg1, Snhg6, Snta1, Srp72, Ssh2, Steep1, Sugt1, Sult1a1, Syn2, Sypl1, Taldo1, Me1, Tcl1b3, Tcn2, Thrsp, Tkt, Tmem134, Tmem14c, Tmem50a, Tnip1, Tob2, Tprg1l, Trafd1, Trib3,
Trp53inp1, Tsc22d3, Txnip, Ubald2, Ubb-ps, Ubxn1, Uck1, Ugt1a10, Uqcrfs1, Xcl1, Ypel3, Zbtb16, Zfas1, Zfp652

Down-regulated or lower (335):
6820431F20Rik, 9130401M01Rik, 9330179C17Rik, Acaa1b, Acaa2, Acat1, Actg1, Acyp2, Adipoq, Agpat2, Akr1b1, Alad, Aldh9a1, Amotl2, Anapc13, Anp32a, Anxa2, Anxa5, Ap2m1, Apln, Apol6, Apoo, App, Arap1, Arl2bp,
Arl5a, Arpp19, Arxes1, Atg3, Atp1b3, Atp5pf, Atp5po, Atp6ap2, Atp6v1a, B2m, Bckdhb, Bsg, Ca3, Ca9, Calm2, Calr, Carhsp1, Cbr3, Ccdc3, Ccdc80, Ccn2, Ccnb2, Cct8, Cd47, Cdkn1c,
Cdkn2b, Cela1, Cep20, Ciao2a, Ciao2b, Cirbp, Cish, Ckb, Cmbl, Cmc1, Col1a1, Col6a1, Col6a3, Comt, Copz1, Cox14, Cox17, Cox5a, Cox7a1, Cox7a2, Coxfa4l2, Crtap, Csrp1, Csrp2, Cst3,
Ctnnb1, Cyc1, Dag1, Dazap2, Ddx3y, Dgat2, Dipk1b, Dpy30, Dynlt3, Ebf2, Egln1, Egln3, Elob, Emc2, Enpp2, Ephx1, Ephx2, Etfa, Fabp5, Fam162a, Fcgrt, Fdx1, Flot2, Fmc1, Fn1,
Fstl1, Fundc2, Fus, G0s2, Gbe1, Gclc, Gcsh, Gja1, Gm10709, Gm11847, Gm12191, Gm12508, Gm14419, Gm16374, GM19420, GM3601, Gm6756, Gm9790, Gnai2, Gnb2, Got2, Gpx1, Grb10, Gstm1, Gstm2,
Gtf2a2, Gypc, H1f0, H2-D1, H2-K1, H2-L, H2-Q7, H2-T22, H2ax, H3f3b, Hcfc1r1, Hdac1, Hebp1, Higd1a, Hk1, Hmgb3, Hmgn1, Hmgn3, Hmox1, Hnrnpa3, Hnrnpk, Hoxc8, Hpf1, Hsp90b1, Hspa5,
Hspb6, Hspb8, Dap, Ifi27l2a, Ifi27l2b, Ifitm3, Kctd17, Khdrbs1, Krt71, Ldhb, Lgals1, Lgals3, Lgals9, LOC100503055, Lox, Loxl2, Ly6a, Ly6e, Maged1, Magoh, Magt1, Manf, Map2k1, Mat2a, Mb,
Mcfd2, Med30, Mettl9, Mfge8, Morf4l1, Morf4l1-ps1, Morf4l2, Mrpl13, Mrpl3, Mrpl39, Mrpl40, Mrps22, Mrps6, Msn, Naa50, Ncbp2as2, Ndrg1, Ndrg2, Ndufa5, Ndufa8, Ndufb10, Ndufb4c, Ndufb7, Ndufc2, Ndufs5,
Ndufv2, Nedd4, Nfix, Nme1, Nptn, Nrp1, Ntan1, Nudt16l1, Nutf2, Oplah, Oxct1, P4hb, Pacsin2, Pam16, Papss1, Parl, Pcdhga10, Pcolce, Pcyt2, Pdcd4, Pfkl, Pfkm, Pgp, Phlda3, Phyh,
Pigp, Pisd-ps1, Pkm, Plaat3, Plod2, Plpp3, Pls3, Pltp, Polr1b, Rbp4, Polr2k, Polr2m, Ppib, Ppp1r3b, Ppp2r1a, Ppp2r5a, Prkaca, Prnp, Psma4, Psmb8, Psmb9, Psmg1, Ptma, Ptp4a3, Pmp22,
Ranbp1, Rarres2, Rasl12, Rbbp7, Rbm3, Rbx1, Rbx1-ps, Reep5, Rfk, Rnf11, Rnf7, Rpl14, Rpl35a, Rpl4, Rpl8, Rps27l, Rtl8a, Samd4b, Saraf, Scarb1, Scpep1, Sdc2, Sdhc, Sdhd, Sec61b,
Sec61g, Selenbp1, Selenoh, Selenow, Serpinf1, Serpinh1, Sh3bgrl, Slc16a1, Slc16a3, Slc25a11, Slc25a20, Slc25a4, Slc48a1, Slirp, Smim11, Sncg, Snrpd2, Snu13, Sod2, Sod3, Sparc, Spcs3, Spg21, Sqle, Srsf2,
Srsf3, Srsf5, Ss18l2, Steap4, Sub1, Sumo1, Tcp1, Tecr, Tfr2, Tfrc, Thbs1, Tipin, Tlcd2, Tma7, Tmem98, Tmsb4x, Tomm20, Tomm5, Tomm6, Tpi1, Tpm4, Trap1, Tsc22d1, Tspan12, Tspan3,
Tst, Tuba1a, Tuba1b, Tuba1c, Ube2l3, Uqcc2, Uqcc6, Vps28, Wdr6, Zic1

Gene list: Ppargc1a KO mouse GSE5042 sample 2281
Study: GSE5042
